# DNMT1 INHIBITION HUMAN GSE45804 CREEDSID GENE 2762 DOWN

Organism: Homo sapiens
Source: ChEA3 benchmark signatures
Content: genes that go down after a single transcription factor is knocked out, knocked down or overexpressed (GEO study)

Genes (265):
ABAT, ABCA12, ABCC3, ABLIM3, ACE2, ADGRG1, ADGRG6, AHNAK, AJUBA, AKIRIN2, AMOTL1, ANXA1, ANXA2, ANXA2P2, ANXA3, ARAP2, ARHGDIB, ARMC9, ASCL1, ASNS, ASS1, ATP8A1, B3GNT5, BAK1, BCAS1,
BCOR, BMP7, BTG1, CACNG4, CAMK1D, CAV1, CAV2, CBFA2T3, CCDC146, CCDC89, CCN1, CCN2, CCN5, CCND1, CDH11, CDH24, CDKL5, CDKN1A, CDKN2B, CELSR2, CFAP44, CHAC1, CITED2, CLDN1, CLDN9,
CLIC3, CMBL, CNN2, CPE, CRIP2, CRISP3, CTSD, CXCL16, CYP2D7, CYRIB, DBN1, DEFB109B, DIO2, DKK1, DLX3, DNAI4, DNAJB3P, DNAJC22, DOCK5, DSE, DUSP1, EDN1, EFEMP1, EFNB2, EGR1,
ELAPOR1, ENC1, ENTREP1, EPB41L4A, ERRFI1, EYA2, FAM110B, FANK1, FGGY, FILIP1L, FLNA, FLNB, FN1, FSCB, FSTL4, FXYD4, FZD4, GABBR2, GARNL3, GPR143, GPR39, GRB10, GSN, GSN-AS1, GTF2A1L,
HEG1, HIPK2, HOXC13, ID1, ID2, ID3, ID4, IFI27, IFI6, IFIT1, IFITM10, IGF1R, IGFBP5, ITGB6, ITGB8, JUNB, KIAA0513, KLF10, KLHL4, KLK11, KLK6, KRT23, KRT7, KRT80, KRT81,
KRTAP5-2, L1CAM, LAMP3, LDAF1, LINC00885, LINC00994, LINC01106, LINC01126, LOXL2, MALL, MAML2, MAN2A2, MAOB, MAP2, MAP3K1, MBNL2, MEF2C, MFGE8, MFSD6, MGP, MIR1287, MIR29C, MME, MOV10, MSL1,
MSX2, MTHFD1L, MUCL1, MYCNOS, MYO1B, NAB1, NAV3, NBEAL2, NPNT, NR5A2, NREP, NT5E, OR1F2P, OR2L8, OR52K3P, OSBPL6, OXTR, PACS1, PALLD, PAX9, PCID2, PCP4, PCSK2, PDCD4, PFKFB3,
PGM5P2, PHGDH, PIK3R1, PKP1, PLEKHA2, PLLP, PLXNA1, PLXNA3, PMEPA1, PPL, PREX1, PRICKLE1, PRKG1, PTMS, PTPN21, PTPRS, RAB31, RAB32, RAB3D, RAPGEF2, RARA, RASGEF1B, RASGRP1, RBMS2, RCN1,
RHBDF1, RHOBTB3, RIN2, RNF43, RSPH1, S100A10, S100A14, SAMD4A, SASH1, SCUBE2, SDC2, SELENBP1, SELENOW, SERPINA3, SFMBT2, SGCG, SGMS2, SHANK2, SHROOM3, SIDT1, SLC29A3, SLC6A9, SLC9A4, SLCO3A1, SLFN5,
SLITRK1, SMAD7, SMYD2, SNAI2, SNORD13P1, SPAM1, SPIRE1, SPMAP2, ST3GAL5, ST6GALNAC2, STARD4, STARD5, STAT4, STK38L, SYCP2, TCF7L2, TES, TFPI2, TGFB1, TGFB2, TGM2, THADA, THBS1, TIMP1, TMEM140,
TNS3, TOM1L2, TRIB2, TYRO3, UGT1A10, UPK2, USP2, YARS1, ZDHHC7, ZFP36L2, ZMAT1, ZNF75D, ZNF778, ZP3, ZYX
